Gene set: CPC006 HT29 24H-pf3845-10.0
Species: Homo sapiens
Database: Enrichr library LINCS L1000 Chem Pert
Set type: genes differentially expressed after treatment with a drug or compound
Resource: https://clue.io/

Up-regulated or higher (35):
- KIAA0319L (KIAA0319 like)
- C6orf62 (chromosome 6 open reading frame 62)
- COX7A2 (cytochrome c oxidase subunit 7A2)
- DDB1 (damage specific DNA binding protein 1)
- CDH3 (cadherin 3)
- DECR2 (2,4-dienoyl-CoA reductase 2)
- DSP (desmoplakin)
- FGA (fibrinogen alpha chain)
- ADH5 (alcohol dehydrogenase 5 (class III), chi polypeptide)
- TBC1D1 (TBC1 domain family member 1)
- IGFBP1 (insulin like growth factor binding protein 1)
- DDX31 (DEAD-box helicase 31)
- ZWINT (ZW10 interacting kinetochore protein)
- CBLL1 (Cbl proto-oncogene like 1)
- CCKAR (cholecystokinin A receptor)
- CRBN (cereblon)
- AKAP13 (A-kinase anchoring protein 13)
- C2CD5 (C2 calcium dependent domain containing 5)
- AASS (aminoadipate-semialdehyde synthase)
- PSORS1C2 (psoriasis susceptibility 1 candidate 2)
- NPRL3 (NPR3 like, GATOR1 complex subunit)
- CPD (carboxypeptidase D)
- SOS2 (SOS Ras/Rho guanine nucleotide exchange factor 2)
- ADCY2 (adenylate cyclase 2)
- P2RY13 (purinergic receptor P2Y13)
- IGHM (immunoglobulin heavy constant mu)
- ITGA2 (integrin subunit alpha 2)
- MOG (myelin oligodendrocyte glycoprotein)
- ELK4 (ETS transcription factor ELK4)
- TAF1D (TATA-box binding protein associated factor, RNA polymerase I subunit D)
- SNCA (synuclein alpha)
- CREB1 (cAMP responsive element binding protein 1)
- CEP76 (centrosomal protein 76)
- ASRGL1 (asparaginase and isoaspartyl peptidase 1)
- GRM4 (glutamate metabotropic receptor 4)

Down-regulated or lower (22):
- AHNAK (AHNAK nucleoprotein)
- BBS7 (Bardet-Biedl syndrome 7)
- BDH2 (3-hydroxybutyrate dehydrogenase 2)
- CACNB1 (calcium voltage-gated channel auxiliary subunit beta 1)
- CAPNS1 (calpain small subunit 1)
- CAPRIN1 (cell cycle associated protein 1)
- CHD8 (chromodomain helicase DNA binding protein 8)
- COL8A1 (collagen type VIII alpha 1 chain)
- CTRB2 (chymotrypsinogen B2)
- DHRS2 (dehydrogenase/reductase 2)
- DOCK6 (dedicator of cytokinesis 6)
- DRAM1 (DNA damage regulated autophagy modulator 1)
- EN1 (engrailed homeobox 1)
- ERN2 (endoplasmic reticulum to nucleus signaling 2)
- ETHE1 (ETHE1 persulfide dioxygenase)
- FN1 (fibronectin 1)
- GNL3L (G protein nucleolar 3 like)
- HHEX (hematopoietically expressed homeobox)
- HTR3A (5-hydroxytryptamine receptor 3A)
- PPP1R17 (protein phosphatase 1 regulatory subunit 17)
- PRDX6 (peroxiredoxin 6)
- RASGRF1 (Ras protein specific guanine nucleotide releasing factor 1)
